# GARS1

Organism: Homo sapiens
Source: CM4AI KOLF21J CRISPRi Gene Perturbation Atlas, Harmonizome

Up-regulated genes (265):
ABCC3, ABHD15, ACADL, ACP5, ADAM2, AGAP2, AHCYL2, ALG10B, ALKBH6, ALOXE3, ANGPTL4, ANGPTL8, ANXA3, AOC3, APOL6, ARHGAP39, ARRDC2, ASMT, ASNS, ATP5MJ, AZIN2, B3GALT2, BATF2, BFSP1, BMP5,
BRDT, BTN3A2, C11orf86, C17orf113, C19orf38, C1orf74, C4BPB, C4orf50, CALML6, CCL15, CD53, CDRT15L2, CERKL, CFI, CHRNG, CHST5, CIMAP1B, CISH, CLEC14A, CLEC4C, CLIC5, CLVS2, CNNM1, CNTF, COL15A1,
COL20A1, COL6A3, COX7A2, CPB2, CRB1, CSAG1, CTXND2, CYP27B1, CYSTM1, DCDC2, DEFB123, DHX29, DMAP1, DNAAF1, DNASE1L2, DYRK2, EBF3, EBI3, EFCAB12, EFNB2, ELAVL4, ELFN2, ELOVL2, ENO3, ENPP6,
EPO, ERFL, ERICH3, ETV3L, FAM228A, FAM3D, FBXW10, FETUB, FLACC1, FMO3, FOXI3, FSTL3, G0S2, GABRR1, GALNT15, GATA4, GDF10, GDF15, GLB1L2, GNAI1, GNRHR, GPR180, GPRASP2, H3C1, HARBI1,
HAS2, HCK, HDAC6, HGD, HLA-G, HNRNPA1, HSD17B2, HSDL2, HSF2BP, ICAM4, IFI35, IL31RA, INHBC, ISLR, ISM2, ITIH5, KCNA2, KCNA5, KCNE1, KCNF1, KCNJ4, KCNK4, KIF19, KLF5, KLHDC1,
KLHL31, KMO, KRT17, KTI12, LAIR1, LANCL3, LCT, LGALS12, LGALS4, LHFPL1, LPO, LRRC19, LRRC32, LTB4R, LY6K, LY96, MAEA, MAGEA2, MAP6, MBNL1, METTL24, MS4A1, MSLN, MYOT, NECTIN4,
NEMP2, NEU3, NHLH1, NLRC3, NOL3, NOS2, NOS3, NR1H2, NRM, OAZ3, ODAPH, ODR4, OLIG1, OPRL1, OR10A3, OR2T8, P4HA2, PCDHA6, PCOLCE2, PECAM1, PGBDF, PHETA2, PI15, PIGW, PITPNM2,
PIWIL1, PLEKHN1, PLGLB1, PLN, PNMA1, PRDM7, PRH2, PRSS33, PRTN3, PSAT1, PTGDS, PTGFRN, PTH1R, PTPN1, PYDC1, RAB44, RAD51AP2, RBM24, RCC1, RDH12, RELT, RGL4, RHCG, RHOXF2, RIN1,
ROPN1B, S100A1, S100Z, SCGN, SCML4, SCN4B, SCT, SDSL, SEC14L6, SGPP2, SH2D6, SHISA3, SLC22A7, SLC2A7, SLC43A1, SLC45A2, SLC6A17, SLC6A4, SMAD3, SMARCB1, SMCO3, SMLR1, SNAI3, SPAG6, SPINK6,
SPINK9, SPNS2, ST8SIA4, STK11IP, SULT1A3, SULT6B1, SYTL3, TAS2R3, TBX10, TBX15, TCEA3, TCP11L2, TICAM1, TIMD4, TMEM100, TMEM108, TMEM176B, TMEM184A, TMEM190, TMEM45B, TOX3, TRIM15, TRIM73, TRPM8, TTPA,
TTPAL, TYMP, UPK2, VIT, VWA7, XKR8, ZMAT3, ZNF277, ZNF285, ZNF43, ZNF491, ZNF688, ZNF83, ZNF835, ZNF98
